Organism: Homo sapiens
Source: Enrichr library LINCS L1000 Chem Pert
Set type: genes differentially expressed after treatment with a drug or compound
Resource: https://clue.io/

Up-regulated or higher (84):
ADCY2, ADH5, ADRA1A, AKT1, AKT3, ALDH9A1, ALDOA, ANKRA2, AP3S2, AP4E1, APOE, ARID5B, ASB4, ATRX, AURKA, B3GALT1, BGN, BNC2, BSPRY, C11orf71, CACTIN, CALM1, CBLL1, CCDC25, CCDC59,
CCL5, CCND2, CD74, CDKN2D, CEP97, CIB2, CLEC1B, COL11A2, COPZ2, CYP1A1, DICER1, DNAH6, DNAJB4, DUSP7, EHMT1, EI24, EPS8, EVA1B, FOXC2, GABRA4, GOLPH3L, GPR135, GTF2E2, HCG4B, HDAC6,
HNF4A, HNF4G, HOMER2, HSP90B1, HSPH1, IGHM, IL16, ITGB3, KANSL1L, KIAA0753, KLHL21, LOXL1, MACF1, MAU2, MELK, MYCBP, NPBWR2, NR0B1, NREP, NUDT9, ODR4, PHGDH, PLS1, POLG2, PRCP,
PTK2B, RAD50, RETREG2, SKIC2, SPAG7, TAF1A, TMEM97, UBE3B, ZNF586

Down-regulated or lower (66):
- GRK6 (G protein-coupled receptor kinase 6)
- PRAMEF11 (PRAME family member 11)
- BEX4 (brain expressed X-linked 4)
- DICER1 (dicer 1, ribonuclease III)
- IMPDH1 (inosine monophosphate dehydrogenase 1)
- ASAP2 (ArfGAP with SH3 domain, ankyrin repeat and PH domain 2)
- IL22RA1 (interleukin 22 receptor subunit alpha 1)
- BNIP3 (BCL2 interacting protein 3)
- PDE4DIP (phosphodiesterase 4D interacting protein)
- ARHGAP19 (Rho GTPase activating protein 19)
- EYA2 (EYA transcriptional coactivator and phosphatase 2)
- INPP5D (inositol polyphosphate-5-phosphatase D)
- HBB (hemoglobin subunit beta)
- TM9SF2 (transmembrane 9 superfamily member 2)
- GDPD5 (glycerophosphodiester phosphodiesterase domain containing 5)
- CTAG2 (cancer/testis antigen 2)
- TCF12 (transcription factor 12)
- HTR5A (5-hydroxytryptamine receptor 5A)
- ZNF492 (zinc finger protein 492)
- GNAT1 (G protein subunit alpha transducin 1)
- APOA1 (apolipoprotein A1)
- ITIH4 (inter-alpha-trypsin inhibitor heavy chain 4)
- AKR1C1 (aldo-keto reductase family 1 member C1)
- TCP10L (t-complex 10 like)
- PTPN21 (protein tyrosine phosphatase non-receptor type 21)
- ACOT7 (acyl-CoA thioesterase 7)
- ITCH (itchy E3 ubiquitin protein ligase)
- BCAR3 (BCAR3 adaptor protein, NSP family member)
- IFNGR1 (interferon gamma receptor 1)
- HTR3A (5-hydroxytryptamine receptor 3A)
- FZD9 (frizzled class receptor 9)
- CRLF1 (cytokine receptor like factor 1)
- IBTK (inhibitor of Bruton tyrosine kinase)
- CDK10 (cyclin dependent kinase 10)
- PPAN (peter pan homolog)
- YRDC (yrdC N6-threonylcarbamoyltransferase domain containing)
- DDX23 (DEAD-box helicase 23)
- ADRA2A (adrenoceptor alpha 2A)
- PPP4C (protein phosphatase 4 catalytic subunit)
- RTN3 (reticulon 3)
- TES (testin LIM domain protein)
- BDH1 (3-hydroxybutyrate dehydrogenase 1)
- NRP1 (neuropilin 1)
- CALU (calumenin)
- NOS2 (nitric oxide synthase 2)
- PPIA (peptidylprolyl isomerase A)
- ACTL6B (actin like 6B)
- PGAM1 (phosphoglycerate mutase 1)
- CBX4 (chromobox 4)
- NOX4 (NADPH oxidase 4)
- KLHL20 (kelch like family member 20)
- TAF6 (TATA-box binding protein associated factor 6)
- TNPO2 (transportin 2)
- CACNA1D (calcium voltage-gated channel subunit alpha1 D)
- KCNQ2 (potassium voltage-gated channel subfamily Q member 2)
- PUF60 (poly(U) binding splicing factor 60)
- IFNA14 (interferon alpha 14)
- KIF15 (kinesin family member 15)
- ALOX5AP (arachidonate 5-lipoxygenase activating protein)
- PPP2R3B (protein phosphatase 2 regulatory subunit B''beta)
- L1CAM (L1 cell adhesion molecule)
- NPAS2 (neuronal PAS domain protein 2)
- PRDM5 (PR/SET domain 5)
- DCAF11 (DDB1 and CUL4 associated factor 11)
- P3H2 (prolyl 3-hydroxylase 2)
- PPFIBP2 (PPFIB scaffold protein 2)

Gene list: CPC013 VCAP 24H-BRD-K41925105-10.0
